CREB1 DEPLETION HUMAN GSE12056 CREEDSID GENE 68 DOWN
Homo sapiens, ChEA3 benchmark signatures

Content: genes that go down after a single transcription factor is knocked out, knocked down or overexpressed (GEO study)

Genes (288):
AARS1, ACAT2, ACSM3, AKR1C1, ALDH2, ANKRD27, ANO10, APLP2, APOE, ARL6IP1, ARMC1, ARV1, ASH2L, ATIC, ATP5IF1, BCAP31, BEX4, BLVRB, BSG, BUB3, C1QBP, CAT, CCNG1, CCT2, CCT8,
CD164, CDK1, CEBPZ, CENPK, CKS1B, CLIC2, CNRIP1, COPS2, COPS3, COPS5, COPZ1, CORO1C, COX5B, COX6C, COX8A, CSE1L, CTNNAL1, CYSTM1, DBF4, DCTPP1, DCXR, DEK, DLGAP5, DNAJC2, DNTTIP2,
DSCR8, DTL, DYNLT3, EEF1E1, EEIG2, EIF2A, EIF2AK1, EIF2D, EIF2S2, EIF3CL, EIF3D, EIF3E, EMC2, EPCAM, ERP29, ETFA, EXO1, EXOSC7, FDFT1, FDPS, FECH, GAGE1, GAGE12I, GAGE2D, GAGE8,
GAL, GHITM, GLO1, GMNN, GOLT1B, GPI, GPX4, GRHPR, GSKIP, GSTP1, GYPA, GYPB, GYPC, H1-2, H2AC19, H2AC6, H2BC12, H2BC12L, H2BC21, H2BC4, H2BC5, H2BC6, H2BC7, H2BC9, H3C10,
H4C3, HADHA, HAT1, HAUS1, HBA1, HBBP1, HBE1, HBZ, HDDC2, HEMGN, HIGD1A, HMBS, HMGB1, HMGCS1, HMGN3, HNRNPC, HPRT1, HSPE1, IDI1, IFT25, IMPDH2, INSIG1, ISCU, ISOC1, ITM2A,
KLF1, KTN1, KYAT3, LAP3, LDHB, LMO2, LRP11, LSM4, LUZP6, LYPLA1, MAD2L1, MAN1A1, MCM2, MCM7, MED21, MIR1244-3, MLH1, MORF4, MORF4L1, MRFAP1, MRPL13, MRPL32, MRPL37, MRPL40, MRPS24,
MSH2, MTREX, MYL4, MYL6B, NAE1, NCOA4, NDUFA12, NDUFV1, NET1, NHP2, NIPSNAP2, NMD3, NME1-NME2, NOP10, NQO2, NSA2, NUF2, NUP37, OAT, ORC3, PAICS, PARK7, PDCD10, PEBP1, PGRMC1,
PHB2, PIM1, PIR, PITPNB, PNP, POLR2G, POT1, PPA1, PPIH, PRDX3, PRKAR2B, PROS1, PSAP, PSAT1, PSMA1, PSMA4, PSMC3, PSMD10, PSMG2, PTGES3, PTMA, PTMAP5, RAB31, RAB5A, RACGAP1,
RAN, RAP1B, RB1CC1, RBX1, RCN2, RFC3, RFC4, RHAG, RNASEH2A, RPA3, RPF2, RPL13, RPL15, RPL22L1, RPL29, RPL30, RPL35, RPL36, RPL36AL, RPL4, RPL8, RPLP0, RPLP0P6, RPS18, RPS3,
RRM1, RSRC2, SAT1, SELENOF, SELENOP, SEPTIN7, SERPINF1, SERPINI1, SETP4, SF3B5, SGMS1, SKP2, SLBP, SNRPD2, SNRPG, SPATC1L, SPIN4, SPTSSA, SRP14, SRSF2, SS18L2, SSB, SSR1, STAG2, STARD3NL,
STK26, SUCLG2, TAF1D, TAF9, TALDO1, TBPL1, TCEAL9, TET1, TMEFF1, TMEM14A, TMEM14C, TMSB4X, TRIM6, TRMT11, TSEN15, TSPAN13, TTK, TUBB, TXNDC12, TXNIP, UBE2E3, UBE2T, UCHL3, UFC1, UROD,
USP1, USP14, USP15, VBP1, VPS26A, VRK1, WDR12, WDR83OS, XK, YIF1B, YWHAZ, ZC3H15, ZNF706
